# CPC015 MCF7 6H-fulvestrant-10.0

Organism: Homo sapiens
Source: Enrichr library LINCS L1000 Chem Pert
Set type: genes differentially expressed after treatment with a drug or compound
Resource: https://clue.io/

Up-regulated or higher (19):
AAK1, DNTTIP2, DCUN1D4, KLHL35, CALM1, HCCS, SPINK2, IGHM, ASCL3, CTAGE11P, CRYZ, C5, H2BC8, ARL4C, ZNF783, DDX19A, ZNHIT2, CALCRL, ARHGAP15

Down-regulated or lower (14):
ATOX1, FAM149B1, BBIP1, COPS7B, ITIH4, ELOVL6, CYP3A4, HAVCR1, GYG2, CEP85, GPR137, GNG13, ATOSB, RETREG2
